Organism: Homo sapiens
Source: Enrichr library LINCS L1000 Chem Pert Consensus Sigs
Set type: genes differentially expressed after treatment with a drug or compound
Resource: https://maayanlab.cloud/sigcom-lincs/#/Download

Up-regulated or higher (245):
UBE3C, CYB5A, ODAM, ST18, RACGAP1, BACE2, DLGAP5, NPTN, CAMK2N1, AIM2, ADH1C, ISOC2, STX1A, CCNB1, MGST3, SLC1A3, BIRC5, IFITM3, ESPL1, RELB, INA, CASP10, PDCD6, GANAB, JAM3,
CAPZB, PRSS8, SOD2, CCK, METRN, NLRP2, MYRF, EIF4H, CDH18, GPNMB, BAD, TUBB4A, PFDN6, MKNK1, MMP9, IL32, CD177, SELENOP, CPOX, PRPS2, ALDOA, FAU, SPG21, CHEK1, HEATR1,
ARF3, CLDND1, RBPMS, PAK4, ATP13A3, HSPA8, PRDX1, SLC16A1, TMEM230, NUDT11, TSPAN6, RAD23B, SCPEP1, HNRNPL, LIMA1, CHMP4A, UBE2S, TENT4A, STAP1, SERPINF1, PENK, SRD5A1, TENM3, VPS72, PITX1,
CPEB1, POLR2I, MAGEA6, STMN1, HP, COL4A6, AMPH, PSMD3, CCND2, SFTPB, CKAP2, SCP2, FUS, BSG, PFKP, CAPZA2, PRMT1, PTGES, CNPY3, ALDH1A3, DNTTIP2, LMNB2, NPR3, CRYAB, CXCL13,
PCNA, APMAP, AKR1B10, SYPL1, VGLL3, CDC42, ACTC1, TSEN2, GNAI1, ERGIC2, SCRG1, PSG4, FSD1, POLR2E, TYMS, COMMD4, CDK6, PCLAF, CAPG, ADA, ZNF536, SAP30, GSTA1, TUBA3D, DUSP2,
CA9, HSPB8, GRB14, GLUL, PIP, CRK, CCNA2, GPX1, LITAF, SLC38A1, SLC1A1, RAB5C, SFTPD, LGALS8, C1QB, PRL, CD70, HLF, IFITM1, SYT1, CSK, TMEM126B, IFITM2, AP2M1, ACTG2,
SFTPC, SLPI, MINDY1, TF, ALDH9A1, INSL3, PGAM1, CD164, VKORC1, PSMA4, ELMO1, PRDX4, PMF1, PPA1, ARHGAP44, DPYD, CAV1, TKT, E2F2, KCNMA1, BAALC, UBB, PRPF19, PRPS1, POP4,
BMP2, LPCAT1, HSPH1, PGC, TWIST1, FXYD2, CXCL10, CDK1, DCAF6, CXCL9, WDR1, TRIP13, HSPA14, NUPR1, CERS2, TMEM14A, HILPDA, CHI3L2, SH3GL3, PEA15, HACD3, UBE2M, APLP1, AKR1B1, ARCN1,
EDN1, SRSF1, RDX, CLIP3, AP1S1, TUBB, C1QA, SKP2, SUV39H1, ADO, CA2, PLD3, FXYD6, LY6E, DROSHA, FEZ1, MYT1L, TRMT112, CLIC4, BEX1, MAGEA3, CA11, NXT2, ALOX15B, RBPJ,
TPD52, EIF4G1, ENPP2, ADORA2B, ANXA6, AQP4, PPP1CC, ACTB, IMPA2, TOP2A, MEX3D, ARL8B, ENSA, STK26, TMSB15A, RSRC1, SFTPA2, STK39, SMAD7, KCNG1

Down-regulated or lower (246):
ABLIM1, ACAT2, ACVR1, ADGRF5, ADGRL4, AEBP1, AGTR1, AIMP2, ALDH5A1, ALOX5, ANK2, ANXA1, APOLD1, AQP3, AREG, ARHGDIB, ARHGEF40, ARL4A, ASPN, ATF3, ATXN7, BEX4, BGN, BHLHE41, BID,
C5AR1, CAPRIN2, CAST, CBLB, CCN2, CCN3, CCNA1, CD302, CD36, CD55, CD74, CD93, CDC42EP3, CDH1, CDKN1A, CELSR2, CFI, CHAC1, CHFR, CHL1, CHST15, CLC, CLCC1, CLEC4A, CLIC5,
COL10A1, COL14A1, COL3A1, COL5A2, CPA3, CRABP2, CRISP3, CRISPLD2, CRY1, CRYBG1, CSF2RB, CXCL12, CXCL14, CXCL8, CYB5R1, CYP4B1, DACH1, DCT, DDAH1, DDIT3, DDIT4, DHCR24, DHCR7, DKK3, DLC1,
DOK5, DPEP1, DPYSL3, DSC1, DSG1, DUSP3, DUSP5, DYRK3, EEF1A2, EFHC1, EGR3, EIF1AY, ENPP4, EPS8L1, ERAP1, EREG, EVI5, FABP1, FABP4, FADS1, FADS2, FCER1A, FRY, FUBP1, FZD10,
G0S2, GDF15, GOT1, GPM6B, GPR65, GPX7, GREB1, GREM1, GRIA2, GULP1, HAL, HBB, HBD, HEPH, HEY2, HOXC6, HTATIP2, ID4, IFI27, IGFBP4, IGFBP5, IL1R1, INAVA, INHBA, INHBB,
INSIG1, JAG1, KDM5D, KLF2, KRT1, KRT2, KRT23, LAMP5, LEF1, LEPROT, LGR5, LMCD1, LRRC17, LSM5, LTBP1, LXN, LY75, LYZ, MAP3K5, MAP4K3, MAST4, MDK, MGLL, MICAL2, MKNK2,
MMP11, MOCOS, MSLN, MSMO1, MTF2, MUC16, MX1, NAV2, NDE1, NFATC3, NINL, NOTCH2, NOTCH3, NR4A2, NT5E, NTRK2, PALMD, PDGFC, PDGFRA, PDLIM5, PDZD8, PDZK1, PDZRN3, PF4, PHIP,
PID1, PLAT, PLCB1, PLN, PLPPR4, PMEL, PON2, PPBP, PRAME, PSAT1, PTX3, QPCT, RCAN1, RIPK2, RNASE6, RPS4Y1, RPS6KA2, S100A12, SAT1, SCGB2A2, SCUBE2, SERINC5, SERPINA1, SETD6, SKAP2,
SLC16A6, SLC25A14, SLC25A37, SLC30A1, SLC7A11, SLC9A6, SORBS1, SOX17, SRGN, STC1, TACSTD2, TAGLN, TBX3, TCN1, TCTN1, TGFBI, THBD, THBS1, THBS2, TLR4, TM4SF1, TNS3, TOB1, TOM1L1, TP53I3,
TPPP3, TRIB2, TRPS1, TSNAX, TSPYL5, TUBB2A, TXNDC9, TYR, TYRP1, UCP2, UPP1, VCAN, VIM, VPS28, VTCN1, XBP1, XPNPEP1, ZBTB20, ZNF512B, ZNF586, ZNF83

Set: SA-424589
